Organism: Mus musculus
Source: Enrichr library RNA-Seq Disease Gene and Drug Signatures from GEO
Set type: genes differentially expressed between conditions of a GEO RNA-seq study
Resource: http://www.ncbi.nlm.nih.gov/geo/

Up-regulated or higher (498):
Ppara, Tdo2, Cyp2d22, Agt, Atp11c, Aqp9, Hdlbp, Mtss1, Manf, Por, Lpin2, Amy1, Cps1, Sec31a, Cdh2, Alb, Dhtkd1, Serpina3n, Glud1, Mug1, Ces1g, Pglyrp2, Cyp2d10, Aldh1a1, Upp2,
Pecr, Arcn1, Ces2c, Aldh1l1, Naca, Rpl18, Rplp0, Rpl10, Gckr, Iqgap2, Prkd3, Txndc5, Fah, Serpina12, C9, Gm2a, Cyp3a41a, Clmn, Ubc, Cep85, Cyp2c29, Apof, Serpinc1, Tkfc, Mst1,
Gjb1, 1600014C10Rik, Nr1d2, Col4a2, Npm1, Rdh7, Apoc4, Stt3a, Thrsp, Gpd1, Sdc4, Rpl10-ps3, F9, Tspan12, Aadat, Cpb2, Sec61a1, Pxmp2, Gch1, Rbm3, Cyp7b1, Asgr2, Ugt2b35, Sult3a1, Rps18,
Prdx6, Srpra, Cyp2a5, Rpl21, Gss, Cyp2a12, Tm9sf3, Cyp2c54, Pabpc1, Rpl35a, Ctsb, Pgrmc1, Rps9, Tram1, Slc38a2, Gstz1, Adk, Hba-a2, Akr1d1, Aldh2, Alas1, Nrn1, Actg1, Rnf149, Atp1a1,
Man2b1, Cdo1, Mup12, Prdx1, Gpat4, Nfix, Grhpr, Gnmt, Klkb1, Serinc1, Dpys, Apoc1, C8b, Pck1, Bche, Plg, Eif4b, Ndrg2, Glul, Rarres1, Per3, Uso1, Aldh16a1, Pbld2, Hspa5,
Slco1a4, Ahsg, Mup1, Gpcpd1, Rps25, Mt2, Csde1, Rpl8, Slc38a4, Mocs1, Rpl17, Gc, Cyp2c50, Ghr, Ak3, mt-Nd3, Hmgcr, Eef2, Mia2, Lbp, Gstm6, Cyp2c23, Ywhae, Lhpp, Serpind1,
Cyp2c55, Retreg1, Itih1, Ces1c, Lipc, Sdc2, Lamp2, Npr2, Itih3, Ugt3a2, Acsf2, Tmem176a, Hrg, Cfhr4, P4hb, Lyz2, Oaf, Lrtm1, Ttc38, Itm2b, Pigr, Oat, Ahr, Tef, Fetub,
Aldh7a1, Errfi1, Rps27, Bhmt, Abcg5, Hpx, Rpl7, Acaa1a, Pm20d1, Il6ra, Rarres2, Rps3a1, Slc22a1, Rpn2, Nherf1, Serpinf1, Akr1c6, Gfra1, Cyp2c68, Rpl14, Rpl23, Hspa8, Rnf13, Mug2, Slc27a5,
Tmprss6, Tsc22d1, Akr1c14, Gpt2, Ugt3a1, Lcat, Srp72, Itih2, Mcm10, Ugt2b36, Cd5l, Cyp3a25, Serpina1a, H3f3b, Slc16a12, Serpina6, Ap3m1, Abcg8, C3, Nadk2, Gabarapl1, Pzp2, Lpl, Nr1i3, Npc1,
Tsku, Nedd4, Fn1, Acsm5, Mup18, Slc27a2, Serpina1e, Ugt2b37, Pros1, C4bp, Pklr, Canx, Os9, Rpl13, Gm10288, Cd81, Ephx1, Ugt2a3, Pcbp2, Hes6, Fmo5, Prodh, Eif4a2, Eef1a1, Rpl3,
Rbp4, Igfbp4, Ttpa, Ccnd1, Rps14, Hectd2, Ugt2b38, Ece1, Lect2, Lypla1, Ugt2b5, Ctsz, Gdi2, Stard10, Gne, Paics, Arg1, Tmt1a, Rps7, Serpinf2, Selenop, Phyh, Rps24, Sult2a8, Scarb1,
Rpl9, Acox2, Cyp2c37, Slc37a4, Acot12, Ssr3, Chp1, mt-Nd5, Aldh6a1, Gjb2, Rps27a, Gstm3, Ttc36, Trf, Ube2d3, Aldh4a1, Scp2, Slc22a26, Got2, Gamt, Gstm1, Rpl4, Cyp2c70, Rnase4, Agxt2,
Cyp7a1, Abcc3, Gm28439, St3gal5, Sult1d1, Slc2a2, Ctsl, Mknk2, Hbb-bs, Hp, Rrbp1, Cyp4v3, Ddah1, Cyp2d9, Rcl1, Mbl2, Prox1, Ubb, Fbxo21, Cyp2e1, Hsp90b1, Hgd, C8g, Pah, mt-Nd1,
Spp2, Cyp2f2, Surf4, F13b, Cyp2c40, Fads6, Tfr2, Apoe, Ddb1, Serping1, Nr1d1, Slc46a3, Sel1l, Abcc2, Gstt3, F2, Fam107b, Cyp3a44, Inf2, Slc16a2, Gm10275, Arrdc3, Upb1, Lpin1, Dhdh,
Tpt1, Rpl13a, Snd1, Qsox1, Gck, Epas1, Cfi, Slc39a14, Ak2, Sephs2, Gulo, Serpina1c, Rps2, Aox3, Acsm1, Rack1, Sult1b1, Rps10, Ero1b, Bckdha, Asgr1, Rpl6, Cyp3a11, Rplp1, Rps3,
Plpp3, Tmbim6, Ndfip1, Serpina1b, Slc7a2, Cyp27a1, F11, Cyb5a, Enpp2, Serpina1d, Rapgef4, Agxt, Rpl7a, Alad, Fth1, Bphl, Crp, Ugt2b1, Shmt2, Otc, Kng1, Cyp1a2, Hjurp, mt-Nd2, Ltbr,
Rpl11, Col18a1, Rpl18a, Rps6, Insig1, Tmem176b, Plxnb1, Hpd, Hsd3b5, Apoh, mt-Nd6, F12, Nop53, Dhrs7l, Ugt2b34, Bnip3, Slc1a2, Rmdn2, Slco1b2, Rab43, Dgat2, Man2a1, Slc38a3, Sord, Angptl3,
Apoc3, Nat8f2, Habp2, Hsd3b3, Apoa1, Akr1a1, Sardh, Ugp2, Acbd5, Vtn, Abhd14b, Mgst1, Tm9sf2, Gpt, Eif3e, Rps4x, Bdh1, Cyp17a1, Cyp2c67, Cfhr2, Col4a1, Gpld1, Pon1, Obp2a, Sult1a1,
Ptp4a1, Echs1, Rpl10a-ps1, Cpt1a, Amfr, Slc25a13, Mtrnr2l7, Proc, Hyou1, Msmo1, F5, Hoga1, Dnaja1, Tcf25, Gns, Abca6, Pcca, Tfrc, Pygl, Rpl32, Dbp, Azgp1, Klf13, Cp, Rgn,
Gm15500, Mpeg1, Slc10a1, Rpsa, Cyp2c69, Dmgdh, Mt1, Mat1a, Uroc1, Slc16a10, Gstm2, Ces3a, Lman1, Ildr2, Serinc3, Etnk2, Shmt1, Morf4l1, Rps8, Herpud1, Ang, Adh5, Nucleolin

Down-regulated or lower (497):
Bltp1, A1cf, Shfl, Aadac, Aass, Abca1, Abcb11, Abcd3, Abhd6, AC149090, Acaa1b, Acaa2, Acacb, Acat1, Acat2, Acat3, Acly, Aco1, Acot1, Acox1, Acsl1, Acsl5, Acss2, Adh1, Adipor2,
Adra1b, Afm, Agpat2, Ahctf1, Ahcy, Akap1, Aldh3a2, Aldob, Als2, Ambp, Amdhd1, Anp32a, Apoa4, Apoa5, Apob, Apoc2, Apol9a, Apol9b, Apom, Aqp8, Arhgap29, Arhgap35, Asl, Aspg, Ass1,
Atf5, Atp11a, Atp2a2, Atp5f1a, Atp5f1b, Atp5mc1, Atp5mc3, Atp5pb, Atxn1, B2m, BC004004, BC029214, Bmal1, Bst2, Btg1, C1s1, C4b, C8a, Ca3, Cald1, Calm1, Calr, Camk1d, Caprin1, Caskin2,
Cat, Cbs, Cd1d1, Cdh1, Cebpa, Ces1d, Ces1e, Ces1f, Ces2a, Cfh, Cgn, Chchd10, Chchd2, Chd9, Chdh, Chka, Chpt1, Cldn1, Cldn2, Clic3, Clic4, Clock, Clpx, Cluh, Cmtm6,
Cnbp, Col14a1, Col27a1, Comt, Coq8a, Cox6a1, Cox8a, Cpeb4, Cpt2, Crat, Creg1, Crip2, Crot, Cry1, Ctnnb1, Ctsc, Cxadr, Cxcl12, Cyb5b, Cyc1, Cyp26a1, Cyp2a4, Cyp2b10, Cyp2b9, Cyp3a13,
Cyp4a10, Cyp4a14, Cyp51, Cyp8b1, Nopchap1, Dag1, Dapk1, Dbi, Dcaf11, Ddc, Ddi2, Ddt, Ddx17, Ddx5, Decr1, Decr2, Dennd2b, Dhcr24, Dhcr7, Dhrs3, Dop1b, Dpp9, Dpy19l1, Dpyd, Dync1h1,
Dynll2, Ebp, Ech1, Egfr, Egr1, Ehhadh, Eif4g2, Eif5, Elovl2, Elovl3, Elovl5, Eno1, Entpd5, Ephx2, Eps8l2, Erdr1x, Ern1, Etfb, Etfbkmt, Etfdh, Ethe1, Etnk1, Etnppl, F10, Fabp1,
Fads1, Fasn, Fbp1, Fdft1, Fdps, Fga, Fgb, Fgf1, Fgg, Fgl1, Fkbp4, Flnb, Fpgs, Ftl1, G6pc1, Gale, Gapdh, Gbp10, Gbp6, Gclc, Gdf15, Gfm1, Ghitm, Gldc, Glo1,
Gls2, Glyat, Gm10053, GM15662, Gm29216, Iigp1c, Gm4952, Gpam, Gpx1, Grina, Grip2, Gsta3, Gstp1, Gstt1, Gvin1, H2-K1, H2-Q10, H2-Q6, H2-Q7, H6pd, Hacl1, Hadhb, Hagh, Hal, Hamp,
Hao1, Helz2, Hmgcs1, Hmgcs2, Hnf4a, Hnrnpa2b1, Hnrnpc, Hnrnpu, Hsd11b1, Hsd17b11, Hsd17b12, Hsd17b4, Hsd17b6, Hsdl2, Hsp90aa1, Hsp90ab1, Hspa4l, Hspa9, Hspb1, Hspd1, Hspe1, Huwe1, Hyal1, Id2, Id3,
Idh1, Idi1, Ido2, Ifit3, Ifitm2, Igfbp1, Igfbp2, Igtp, Iigp1, Ikbkg, Il6st, Inmt, Insig2, Irf2bp2, Irgm1, Irgm2, Irs2, Isyna1, Itih4, Ivd, Jund, Keg1, Kpnb1, Krt8, Kyat1,
Kyat3, Kynu, Lactb2, Lamp1, Lap3, Larp1, Lars2, Lasp1, Ldha, Ldhd, Lgals3bp, Lgals9, Lgalsl, Lifr, Lipa, Litaf, Lman2, Lonp2, Lpcat3, Lpgat1, Lrg1, Lrp1, Lrp6, Lrrc58, Lsr,
Lss, Ltbp4, Mal2, Maob, Map3k13, Mapkapk2, Mavs, Mdh1, Mdh2, Me1, Mgam, Mgll, Miga1, Mlxipl, Mmd2, Mme, Mocos, Mpst, Mrap, mt-Atp6, mt-Atp8, mt-Co1, mt-Co2, mt-Co3, mt-Cytb,
mt-Nd4, mt-Nd4l, Mthfd1, Mthfr, Mtus1, Mug3-ps, Mup10, Mup11, Mup14, Mup15, Mup16, Mup17, Mup19, Mup20, Mup3, Mup7, Mup9, Nadk, Ncor1, Net1, Nfe2l1, Nfil3, Noct, Nqo2, Nr2f6,
Nrp1, Nsdhl, Nudt7, Odc1, Onecut1, Oplah, Orm1, Orm2, Ormdl3, Osgin1, Papola, Paqr9, Parp14, Pcp4l1, Pcsk6, Pctp, Pcyt2, Pdia3, Pdia6, Pex11a, Pgam1, Pgd, Pgk1, Plcxd2, Plin2,
Plin5, Pmvk, Pnkd, Pnp, Pnrc1, Ppa1, Ppard, Ppia, Ppm1b, Ppp1r15b, Ppp1r3b, Ppp1r3c, Ppp2r5a, Prepl, Prg4, Prkar2a, Prkcsh, Prpf8, Psen2, Psmd11, Ptms, Ptprb, Pxmp4, Qdpr, Qprt,
Rad23b, Rdh11, Reep6, Retsat, Rida, Rnf125, Rnf213, Rorc, Rsrp1, Rtp3, S100a10, S1pr1, Saa1, Saa2, Saa4, Sc5d, Scd1, Sdc1, Sdha, Sdhd, Sec14l2, Sec14l4, Selenbp1, Selenbp2, Sema4g,
Serpina3k, Serpina3m, Serpina4-ps1, Serpina7, Sfxn1, Sh3pxd2a, Sigmar1, Slc16a1, Slc17a2, Slc17a3, Slc22a30, Slc25a1, Slc25a15, Slc25a22, Slc25a25, Slc25a42, Slc30a10, Slc34a2, Slc38a6, Slc3a1, Slc6a6, Son, Sqstm1, Srrm2, Srsf1,
St3gal1, St6galnac6, Stat1, Stat2, Stat3, Stat5b, Stra6l, Suox, Tab2, Tardbp, Tars1, Tat, Hc, Tex2, Tfpi2, Tgm2, Tgoln1, Tlcd2, Tmem150a, Tmt1b, Tor1aip1, Tor1aip2, Tpi1, Tst, Ttc39c,
Ttr, Tuba4a, Tubb2a, Tubb4b, Txnrd1, Tymp, Ubqln1, Ubr4, Uck1, Ugdh, Uox, Uqcrfs1, Uqcrh, Urah, Vegfa, Vnn1, Vwa8, Wfdc21, Wrnip1, Zbtb20, Zfp36l1, Zmiz1

Gene set: Bmal1 Liver Knockout ZT20 GSE70497
Study: GSE70497
